# CRCGN009_HEPG2_24H:F06

Organism: Homo sapiens
Source: Harmonizome dataset Carcinogenome Chemical Perturbation Carcinogenicity Signatures
Set type: small molecule perturbation
Association: gene-small molecule perturbation associations by differential expression of gene following small molecule perturbation
Measurement: gene expression by L1000 assay

potassium 1h-indol-3-yl sulfate 0.68 um perturbation at 24 h in HEPG2 (Carcinogenome)

Increased expression (32):
GSTZ1, MAP7, NUDT9, ATP11B, GPER1, AMDHD2, RELB, VAT1, MVP, HLA-DMA, MINDY1, ABCC5, GNAI1, HLA-DRA, MBOAT7, CCL2, CYCS, XPNPEP1, KCNK1, CNPY3, HMGN1, NFKB1, STK10, STAP2, HMOX1,
GATA3, EGF, ABHD6, ATG3, TXNRD1, SLC75A1, PPARG

Decreased expression (22):
CNDP2, ADI1, ST6GALNAC2, THAP11, CASP3, HERPUD1, SMNDC1, OXA1L, TLCD3A, CCNB2, CDKN1B, ZMIZ1, PKIG, POLR2I, PPP2R3C, NR2F6, DSG2, PLEKHJ1, FABP5, EXT1, RGS2, ZNF586
